Organism: Homo sapiens
Source: Harmonizome dataset NIBR DRUG-seq U2OS MoA Box Gene Expression Profiles
Set type: drug perturbation
Association: gene-drug perturbation associations by differential expression of gene following drug perturbation
Measurement: gene expression by RNA-seq

Increased expression (5):
MYL6, RPS14, CCT7, GALP, CCT3

Gene set: AE-63-ST43_0.01uM
Dose=0.01uM, Ipsapirone, HTR1A agonist;ADRA1B gene modulator;5-HT1A Receptor Agonists targeting ADRA1B, HTR1A (Novartis, 56971)
Link: https://pubchem.ncbi.nlm.nih.gov/compound/56971
